Organism: Homo sapiens
Source: Harmonizome dataset NIBR DRUG-seq U2OS MoA Box Gene Expression Profiles
Set type: drug perturbation
Association: gene-drug perturbation associations by differential expression of gene following drug perturbation
Measurement: gene expression by RNA-seq

Increased expression (13):
RPLP2, LSM7, TRAP1, CDC20, CALR, LGALS3BP, APRT, RHOG, HSPB1, SERPINB5, POLR2J, PPP1CA, ZDHHC3

Decreased expression (8):
- JPT1 (Jupiter microtubule associated homolog 1)
- AK8 (adenylate kinase 8)
- PHF19 (PHD finger protein 19)
- DZIP1 (DAZ interacting zinc finger protein 1)
- WWP2 (WW domain containing E3 ubiquitin protein ligase 2)
- DAGLB (diacylglycerol lipase beta)
- FAM219A (family with sequence similarity 219 member A)
- PRR7 (proline rich 7, synaptic)

Gene list: AD-26-RY42_0.1uM
Dose=0.1uM, 5-[[Pyridin-3-yl-[3-(trifluoromethyl)phenyl]methylidene]amino]oxypentanoic acid (Novartis, 6324661)
Link: https://pubchem.ncbi.nlm.nih.gov/compound/6324661
